# CPC008 A375 6H-mls-0391006-10.0

Organism: Homo sapiens
Source: Enrichr library LINCS L1000 Chem Pert
Set type: genes differentially expressed after treatment with a drug or compound
Resource: https://clue.io/

Up-regulated or higher (71):
- BMP3 (bone morphogenetic protein 3)
- C6orf62 (chromosome 6 open reading frame 62)
- IDUA (alpha-L-iduronidase)
- SNTB2 (syntrophin beta 2)
- MFNG (MFNG O-fucosylpeptide 3-beta-N-acetylglucosaminyltransferase)
- CARHSP1 (calcium regulated heat stable protein 1)
- ANKRD26 (ankyrin repeat domain 26)
- GOLGA1 (golgin A1)
- CLCNKB (chloride voltage-gated channel Kb)
- ARL4A (ARF like GTPase 4A)
- TBC1D1 (TBC1 domain family member 1)
- NOS2 (nitric oxide synthase 2)
- GLUL (glutamate-ammonia ligase)
- PEA15 (proliferation and apoptosis adaptor protein 15)
- CALM1 (calmodulin 1)
- PROM1 (prominin 1)
- CTBP2 (C-terminal binding protein 2)
- KRIT1 (KRIT1 ankyrin repeat containing)
- REEP4 (receptor accessory protein 4)
- WWOX (WW domain containing oxidoreductase)
- B4GALT4 (beta-1,4-galactosyltransferase 4)
- CCNC (cyclin C)
- WNT7A (Wnt family member 7A)
- ZNF83 (zinc finger protein 83)
- CHML (CHM like Rab escort protein)
- KLRC3 (killer cell lectin like receptor C3)
- BIK (BCL2 interacting killer)
- CLDN7 (claudin 7)
- CERS4 (ceramide synthase 4)
- PAGR1 (PAXIP1 associated glutamate rich protein 1)
- PPP1R14B (protein phosphatase 1 regulatory inhibitor subunit 14B)
- CCDC85C (coiled-coil domain containing 85C)
- GRM1 (glutamate metabotropic receptor 1)
- H2AX (H2A.X variant histone)
- CBX3 (chromobox 3)
- HAVCR1 (hepatitis A virus cellular receptor 1)
- DTNA (dystrobrevin alpha)
- SEC23A (SEC23 homolog A, COPII component)
- AKR1C3 (aldo-keto reductase family 1 member C3)
- CCKBR (cholecystokinin B receptor)
- ITGA6 (integrin subunit alpha 6)
- EDEM3 (ER degradation enhancing alpha-mannosidase like protein 3)
- CBLB (Cbl proto-oncogene B)
- MLN (motilin)
- OAT (ornithine aminotransferase)
- GTSE1 (G2 and S-phase expressed 1)
- ATP5F1D (ATP synthase F1 subunit delta)
- ARC (activity regulated cytoskeleton associated protein)
- CHD8 (chromodomain helicase DNA binding protein 8)
- RREB1 (ras responsive element binding protein 1)
- CA12 (carbonic anhydrase 12)
- AGPAT1 (1-acylglycerol-3-phosphate O-acyltransferase 1)
- IRS4 (insulin receptor substrate 4)
- DUSP26 (dual specificity phosphatase 26)
- ITSN1 (intersectin 1)
- CAPRIN1 (cell cycle associated protein 1)
- PHKB (phosphorylase kinase regulatory subunit beta)
- CIAPIN1 (cytokine induced apoptosis inhibitor 1)
- PKLR (pyruvate kinase L/R)
- NRF1 (nuclear respiratory factor 1)
- ZNF329 (zinc finger protein 329)
- STXBP1 (syntaxin binding protein 1)
- XBP1 (X-box binding protein 1)
- KLK13 (kallikrein related peptidase 13)
- VPS26C (VPS26 endosomal protein sorting factor C)
- REEP5 (receptor accessory protein 5)
- ADK (adenosine kinase)
- EDA2R (ectodysplasin A2 receptor)
- SYK (spleen associated tyrosine kinase)
- WSB2 (WD repeat and SOCS box containing 2)
- DHRS7 (dehydrogenase/reductase 7)

Down-regulated or lower (65):
- ADAM23 (ADAM metallopeptidase domain 23)
- MROH9 (maestro heat like repeat family member 9)
- ATP5MG (ATP synthase membrane subunit g)
- CACYBP (calcyclin binding protein)
- CARD10 (caspase recruitment domain family member 10)
- ECEL1 (endothelin converting enzyme like 1)
- CPA2 (carboxypeptidase A2)
- EGLN1 (egl-9 family hypoxia inducible factor 1)
- AP3S2 (adaptor related protein complex 3 subunit sigma 2)
- CAMK2B (calcium/calmodulin dependent protein kinase II beta)
- ZPBP (zona pellucida binding protein)
- ALG12 (ALG12 alpha-1,6-mannosyltransferase)
- CLIP1 (CAP-Gly domain containing linker protein 1)
- ADNP (activity dependent neuroprotector homeobox)
- EIF2B3 (eukaryotic translation initiation factor 2B subunit gamma)
- ABI2 (abl interactor 2)
- CD55 (CD55 molecule (Cromer blood group))
- TFDP1 (transcription factor Dp-1)
- APLNR (apelin receptor)
- PPP2R5A (protein phosphatase 2 regulatory subunit B'alpha)
- OXSM (3-oxoacyl-ACP synthase, mitochondrial)
- ZNF787 (zinc finger protein 787)
- ZNF79 (zinc finger protein 79)
- PTGDR (prostaglandin D2 receptor)
- MTHFD2 (methylenetetrahydrofolate dehydrogenase (NADP+ dependent) 2, methenyltetrahydrofolate cyclohydrolase)
- DEFB1 (defensin beta 1)
- ZYX (zyxin)
- ATP6V0E2 (ATPase H+ transporting V0 subunit e2)
- ASAP3 (ArfGAP with SH3 domain, ankyrin repeat and PH domain 3)
- POLR1HASP (POLR1H antisense, pseudogene)
- ABCC6 (ATP binding cassette subfamily C member 6)
- CDK10 (cyclin dependent kinase 10)
- TRIB1 (tribbles pseudokinase 1)
- ZNHIT2 (zinc finger HIT-type containing 2)
- ZNHIT3 (zinc finger HIT-type containing 3)
- ZRSR2 (zinc finger CCCH-type, RNA binding motif and serine/arginine rich 2)
- ZSCAN12 (zinc finger and SCAN domain containing 12)
- ATF7IP (activating transcription factor 7 interacting protein)
- MYO1F (myosin IF)
- ZNF783 (zinc finger protein 783)
- TBC1D31 (TBC1 domain family member 31)
- CLIC4 (CLIC family member 4)
- CRYGC (crystallin gamma C)
- BABAM2 (BRISC and BRCA1 A complex member 2)
- RRN3 (RNA polymerase I transcription factor RRN3)
- FAM53B (family with sequence similarity 53 member B)
- ARTN (artemin)
- ABHD5 (abhydrolase domain containing 5, lysophosphatidic acid acyltransferase)
- INHBE (inhibin subunit beta E)
- IL1B (interleukin 1 beta)
- CLPP (caseinolytic mitochondrial matrix peptidase proteolytic subunit)
- TCF20 (transcription factor 20)
- CDC45 (cell division cycle 45)
- PPP6R1 (protein phosphatase 6 regulatory subunit 1)
- LYRM1 (LYR motif containing 1)
- PTPN14 (protein tyrosine phosphatase non-receptor type 14)
- RPS6KA1 (ribosomal protein S6 kinase A1)
- APEH (acylaminoacyl-peptide hydrolase)
- DPM3 (dolichyl-phosphate mannosyltransferase subunit 3, regulatory)
- ZNHIT6 (zinc finger HIT-type containing 6)
- DNAJC6 (DnaJ heat shock protein family (Hsp40) member C6)
- ZP2 (zona pellucida glycoprotein 2)
- ERG (ETS transcription factor ERG)
- ANK2 (ankyrin 2)
- COL10A1 (collagen type X alpha 1 chain)
